LJP005 SKBR3 24H-radicicol-0.37
Homo sapiens, Enrichr library LINCS L1000 Chem Pert

Set type: genes differentially expressed after treatment with a drug or compound
Resource: https://clue.io/

Up-regulated or higher (119):
- ABAT (4-aminobutyrate aminotransferase)
- ACSM3 (acyl-CoA synthetase medium chain family member 3)
- AFF1 (ALF transcription elongation factor 1)
- AHSA1 (activator of HSP90 ATPase activity 1)
- AKR1C1 (aldo-keto reductase family 1 member C1)
- AKR1C2 (aldo-keto reductase family 1 member C2)
- AKR1C3 (aldo-keto reductase family 1 member C3)
- ALDH8A1 (aldehyde dehydrogenase 8 family member A1)
- ANKMY2 (ankyrin repeat and MYND domain containing 2)
- ARFGEF1 (ARF guanine nucleotide exchange factor 1)
- ARHGEF7 (Rho guanine nucleotide exchange factor 7)
- ATP6V1A (ATPase H+ transporting V1 subunit A)
- AUTS2 (activator of transcription and developmental regulator AUTS2)
- BAG3 (BAG cochaperone 3)
- BAZ2B (bromodomain adjacent to zinc finger domain 2B)
- BDH2 (3-hydroxybutyrate dehydrogenase 2)
- BIRC3 (baculoviral IAP repeat containing 3)
- BNIP3 (BCL2 interacting protein 3)
- BRD8 (bromodomain containing 8)
- C1orf115 (chromosome 1 open reading frame 115)
- CBX1 (chromobox 1)
- CCDC28A (coiled-coil domain containing 28A)
- CCNG1 (cyclin G1)
- CCNG2 (cyclin G2)
- CD24 (CD24 molecule)
- CDC50A (cell division cycle 50 P4-ATPase accessory subunit A)
- CHORDC1 (cysteine and histidine rich domain containing 1)
- CLGN (calmegin)
- COBL (cordon-bleu WH2 repeat protein)
- COBLL1 (cordon-bleu WH2 repeat protein like 1)
- COL4A5 (collagen type IV alpha 5 chain)
- CPS1 (carbamoyl-phosphate synthase 1)
- CRISP3 (cysteine rich secretory protein 3)
- CRYZ (crystallin zeta)
- DAB2 (DAB adaptor protein 2)
- DCP2 (decapping mRNA 2)
- DKK1 (dickkopf Wnt signaling pathway inhibitor 1)
- DNAJB1 (DnaJ heat shock protein family (Hsp40) member B1)
- DNAJC6 (DnaJ heat shock protein family (Hsp40) member C6)
- EGF (epidermal growth factor)
- EGFR (epidermal growth factor receptor)
- EIF4B (eukaryotic translation initiation factor 4B)
- ENPP2 (ectonucleotide pyrophosphatase/phosphodiesterase 2)
- ENPP4 (ectonucleotide pyrophosphatase/phosphodiesterase 4)
- FAM13A (family with sequence similarity 13 member A)
- FAS (Fas cell surface death receptor)
- FGFR2 (fibroblast growth factor receptor 2)
- FOLR1 (folate receptor alpha)
- FOXJ3 (forkhead box J3)
- FTO (FTO alpha-ketoglutarate dependent dioxygenase)
- FXR1 (FMR1 autosomal homolog 1)
- GUCY1A1 (guanylate cyclase 1 soluble subunit alpha 1)
- H2AC6 (H2A clustered histone 6)
- H2BC8 (H2B clustered histone 8)
- HAL (histidine ammonia-lyase)
- HILPDA (hypoxia inducible lipid droplet associated)
- HMGCS2 (3-hydroxy-3-methylglutaryl-CoA synthase 2)
- HMOX1 (heme oxygenase 1)
- HSP90AB1 (heat shock protein 90 alpha family class B member 1)
- HSPA1A (heat shock protein family A (Hsp70) member 1A)
- HSPA4L (heat shock protein family A (Hsp70) member 4 like)
- HSPA6 (heat shock protein family A (Hsp70) member 6)
- HSPA8 (heat shock protein family A (Hsp70) member 8)
- HSPB8 (heat shock protein family B (small) member 8)
- HSPD1 (heat shock protein family D (Hsp60) member 1)
- HSPH1 (heat shock protein family H (Hsp110) member 1)
- IGFBP5 (insulin like growth factor binding protein 5)
- IL1RAP (interleukin 1 receptor accessory protein)
- JMJD6 (jumonji domain containing 6, arginine demethylase and lysine hydroxylase)
- KIF14 (kinesin family member 14)
- KIF20A (kinesin family member 20A)
- KYNU (kynureninase)
- LRRC8D (leucine rich repeat containing 8 VRAC subunit D)
- LY75 (lymphocyte antigen 75)
- MAL (mal, T cell differentiation protein (MAL blood group))
- MAP7 (microtubule associated protein 7)
- MARF1 (meiosis regulator and mRNA stability factor 1)
- MBP (myelin basic protein)
- MFAP3L (microfibril associated protein 3 like)
- MMUT (methylmalonyl-CoA mutase)
- N4BP2L2 (NEDD4 binding protein 2 like 2)
- NCOA1 (nuclear receptor coactivator 1)
- NFE2L1 (NFE2 like bZIP transcription factor 1)
- NUDT9 (nudix hydrolase 9)
- OSBPL9 (oxysterol binding protein like 9)
- PDZD8 (PDZ domain containing 8)
- PEG10 (paternally expressed 10)
- PHACTR2 (phosphatase and actin regulator 2)
- PLAGL1 (PLAG1 like zinc finger 1)
- PLIN2 (perilipin 2)
- PLOD2 (procollagen-lysine,2-oxoglutarate 5-dioxygenase 2)
- PLS1 (plastin 1)
- PON2 (paraoxonase 2)
- PSPC1 (paraspeckle component 1)
- PTP4A1 (protein tyrosine phosphatase 4A1)
- QPRT (quinolinate phosphoribosyltransferase)
- RHOBTB3 (Rho related BTB domain containing 3)
- RND3 (Rho family GTPase 3)
- RPL31 (ribosomal protein L31)
- RRAGD (Ras related GTP binding D)
- SCARB2 (scavenger receptor class B member 2)
- SELENOP (selenoprotein P)
- SLC26A2 (solute carrier family 26 member 2)
- SLC5A3 (solute carrier family 5 member 3)
- SLPI (secretory leukocyte peptidase inhibitor)
- ST13 (ST13 Hsp70 interacting protein)
- STC2 (stanniocalcin 2)
- SYT1 (synaptotagmin 1)
- TDO2 (tryptophan 2,3-dioxygenase)
- TENT5A (terminal nucleotidyltransferase 5A)
- TMEM47 (transmembrane protein 47)
- TPBG (trophoblast glycoprotein)
- TRAF5 (TNF receptor associated factor 5)
- WASHC4 (WASH complex subunit 4)
- WSB1 (WD repeat and SOCS box containing 1)
- ZMAT3 (zinc finger matrin-type 3)
- ZMYM2 (zinc finger MYM-type containing 2)
- ZNF292 (zinc finger protein 292)
- ZNF91 (zinc finger protein 91)

Down-regulated or lower (106):
ACAT2 ADIPOQ AEBP1 AKAP12 AMDHD2 ANOS1 ARHGEF2 ASNS BGN BHLHE41 CALB2 CCL2 CCL4 CCL5 CCN2 CCR2 CD93 CDC45 CKLF COL10A1 COMP CORO1A CXCL8 DOCK4 DPYSL3
DUT EGR3 EIF4EBP1 EIF5A EML3 EMP1 EMP3 FABP5 FILIP1L FKBP11 FOSB FRZB GNAS HLA-DPA1 HLA-DQA1 HLA-DQB1 ID4 IER3 IFI16 IFI30 IFRD2 IGFBP2 IKBKE INHBA ITGB7
JUN JUND KLF2 KLF4 KLF6 LAMB3 LMCD1 LYZ MARCHF3 MCL1 MGP MMP9 NFKBIA OSBPL10 PAFAH1B3 PDE4B PLAC8 PLAT PLAU PLGRKT PLN PMEPA1 PNP POLR2L PRKCD
PRSS2 PXMP2 PYCR1 RECQL RELB RGS16 RTN1 SCARB1 SCD SDC1 SDF2L1 SERPINB5 SERPINE1 SERPINE2 SFRP4 SLC1A1 SLC7A11 SMAD7 SNAI2 SPON1 SRGN SULF1 SYNGR3 TAGLN2 TFF1
THBS2 TM4SF1 TNFAIP3 TWF2 TYROBP YBX3
